# TNFSF8

Organism: Homo sapiens
Source: Harmonizome dataset LINCS L1000 CMAP CRISPR Knockout Consensus Signatures
Set type: gene perturbation
Association: gene-gene associations by differential expression of gene A following perturbation of gene B
Measurement: gene expression by L1000 assay

tumor necrosis factor (ligand) superfamily, member 8. The protein encoded by this gene is a cytokine that belongs to the tumor necrosis factor (TNF) ligand family. This cytokine is a ligand for TNFRSF8/CD30, which is a cell surface antigen and a marker for Hodgkin lymphoma and related hematologic malignancies. The engagement of this cytokine expressed on B cell surface plays an inhibitory role in modulating Ig class switch. This cytokine was shown to enhance cell proliferation of some lymphoma cell lines, while to induce cell death and reduce cell proliferation of other lymphoma cell lines. The pleiotropic biologic activities of this cytokine on different CD30+ lymphoma cell lines may play a pathophysiologic role in Hodgkin's and some non-Hodgkin's lymphomas. Two transcript variants encoding different isoforms have been found for this gene. [provided by RefSeq, Nov 2011] (NCBI Entrez Gene Database, 944)

Increased expression (250):
SCGB2A2 HSPA1A SCGB1D2 AMIGO2 KRT7 SCGB2A1 IER5 ASPN CTSD MMP11 JMJD6 NVL FABP4 STK26 AKR1C2 SMAD7 ISG15 TOX3 KRT23 COMP PEG10 ESR1 COL10A1 SLC38A1 SFRP4
AKR1C1 ELF4 PHLDA2 TAC1 MX1 NOTCH1 PLXNC1 THBS1 SMC1A RTN2 INHBA APOD AMDHD2 HMOX1 IL6R GAPDH IPO13 SNAI2 GADD45A XIC IGF2R MBL2 DYNLL1 PERP HSD17B2
WASL RGS16 MGLL FNDC3B BASP1 LIMS1 SPINK1 GNAS USP7 LRRC15 MIR22HG MFAP5 COL16A1 STK10 CCN2 DEGS1 OSR2 USP3 GADD45B CEL TFRC DCLK1 MYO6 INHBB PPFIA1
TIMP3 PLAAT3 KDM6A HTRA1 IFI27 POLG2 UCP2 EGFL6 HSPA6 HSPH1 JMJD1C FHL2 PIEZO2 CTSK EFHD1 TPP2 PLK2 GNA11 KRT14 SDC1 BRD4 TFPI2 DSP SLC2A6 FTH1
KCNS3 SEMA3C RGS3 DNAJB2 TUFT1 PLEKHM1 RNF6 MX2 MAFG PKD1P1 TSC22D2 CCL20 COL11A1 ARID4B EPCAM KRT17 BRD2 RBBP6 ASS1 CRY1 MICAL2 ETNK1 MYC ZBTB10 FBLN2
RAB9A SCUBE2 DUSP7 ZC3HAV1 EIF1AX GLS FKBP11 SLPI PTK2B BAG2 BAD RYBP CYP4B1 TGFBR3 ADGRF5 U2AF2 H2BC12 SLC20A1 DAPK1 MICAL1 ANKRD11 N4BP1 PLXND1 TDG MAPK6
PLPP2 GLA GOLGA8A AMOTL2 SLIT1 DDX3X SEM1 THBS2 NELL2 LRRFIP1 ACTN4 FGG MLPH DNAJC2 STAG2 HAUS3 CTSA PYCARD MDK PNN XPO6 SOX4 BANP MPC2 CYP27B1
SLC35F2 MAGEA3 ADGRG2 PPP1R14B USP9X SLC75A1 GPX7 SERPINH1 EFNA1 FN1 CHORDC1 FXR1 DNMT3A KLK5 MYH9 OAS3 ELOC MYO1B GREM1 RORA LRPAP1 SLC16A6 STK25 HIC2 IP6K2
CRISP3 IFI44L MSX1 EMP1 RSF1 CLDN4 GULP1 RRAGC RSRC2 ATP5ME S100P MMP13 NFKBIA ZCCHC8 OSBPL10 KCTD5 SQSTM1 DDX39A TRIB3 REV3L CGA GPRC5A HOMER1 SYNE3 MXRA5
PELO QPRT SERPINA5 RUNX3 SEC61B TNFRSF12A ZBTB35 CSNK1E IFI6 TASOR2 MNT GSPT1 EIF5B RFTN1 FIS1 PFDN4 TAGLN FGF9 AKAP9 CDK17 CRABP2 FZD10 DLK1 PRSS8 MAP4K5

Decreased expression (250):
LYZ CHEK2 SLC4A4 HBB H1-0 RARRES1 CD40 EIF1AY GATM DCXR RNASE6 SORD CSRP3 GLUL TMT1A GCA CA2 SIRT3 CLU MMP12 PLA2G2A IGFBP5 NTRK2 ERAP2 MT1H
FCGBP PDIA3 GALNT12 DHRS3 NUCKS1 C7 MT1G ALDH6A1 KDM5D ID4 GPM6A FHL1 NES CTSS SLC15A2 PDE4B DIRAS3 FCER1A ALDH5A1 FAM107A MT1HL1 OLFM4 TFPI MT1E CPE
CPA3 PTPRZ1 LXN F3 ACP3 ALDOC LMNB1 H1-10 CHI3L1 ADD3 NEBL GAP43 ZDHHC4 CST3 CETN2 STOM BCL11A MAP3K5 PBX1 SFRP1 EIF5A ALCAM DDIT4 COQ8A PPP1R3C
CSTA DUOX2 SET TLR4 ARMCX2 GSTM3 NR2F1 CSGALNACT1 ANXA1 CD74 CCNA2 FOXF1 TRMT5 PIP4K2B CPVL ANG NDFIP1 POLE2 PEA15 HAUS4 FABP7 COMMD10 DAZAP2 BDH2 GSTA4
ASH2L MT1M CDK14 HLTF MTHFD1 PCK2 MGP GPD1L CXCL12 IDO1 REG1A SELL CFLAR RPS6KA2 DLGAP5 SRSF1 ABHD10 PSIP1 CAAP1 RAB13 PLPBP AK4 NTS LANCL1 CYBRD1
MNDA TMEM47 KIF1B EPHB2 GNAQ SPARCL1 CD2 CXCL9 ERLIN2 BIRC5 AKAP7 TAL1 THYN1 FKBP5 GATD3 MAT2B CA9 EPAS1 ANKS1B KCNJ16 IGFBP2 GZMB IFI16 CCK MAL
NPRL2 ALDH1A1 TBL1XR1 REG3A ASPM IGFBP3 NCAPD2 ZBTB18 OLFM1 HHEX PSRC1 FTO MT1X PLGRKT SUCLG2 SLC2A10 MUC5AC IMPA2 LTA4H IL33 SLC22A4 DPYD TXNIP TMEM106B RCN2
CLEC10A ANXA3 ADAM28 CFI CEP68 SMAD4 KIF11 RMND1 WWTR1 CEP55 MUC4 SVIL NDRG2 TMEM100 LTF TPM2 PRPF4 ARID4A SNX10 MYL6B PRUNE2 ATXN7L3B CBX7 B3GNT1 RBM34
KRCC1 SPARC NIPSNAP1 MT1F PSMB9 AARS1 ST13 RPS4Y1 DCK RPRD1A TGFBR2 ID1 ACAT2 STEAP1 RLIG1 COL1A2 MOCS2 DYNLT3 IGSF6 IFRD2 FMO2 PPP3CA RAD54B LAMP3 CFD
AMD1 ACOT7 PKIA SSX2IP HSD11B1 MT2A C1RL IL6ST NELL1 CAVIN2 RAD23B TADA2A RNASET2 HLA-DRA GIMAP4 ADCY3 TLR1 VSNL1 RHOB ECHS1 UBR7 EPHX2 F8 DRC9 RPA2

Link: https://ncbi.nlm.nih.gov/gene/944
